# Bisoprolol (hemifumarate)_SNU-423

Organism: Homo sapiens
Source: Harmonizome dataset Tahoe Therapeutics Tahoe 100M Perturbation Atlas
Set type: drug perturbation
Association: gene-drug perturbation associations by differential expression of gene following drug perturbation
Measurement: gene expression by RNA-seq

Bisoprolol (hemifumarate) perturbation in SNU-423 cell line (Tahoe Therapeutics)

Increased expression (100):
- NAMPT (nicotinamide phosphoribosyltransferase)
- FN1 (fibronectin 1)
- DCBLD2 (discoidin, CUB and LCCL domain containing 2)
- HIF1A (hypoxia inducible factor 1 subunit alpha)
- ITGB1 (integrin subunit beta 1)
- ELL2 (elongation factor for RNA polymerase II 2)
- RTN4 (reticulon 4)
- PHLDB2 (pleckstrin homology like domain family B member 2)
- FNDC3B (fibronectin type III domain containing 3B)
- MYH9 (myosin heavy chain 9)
- MKI67 (marker of proliferation Ki-67)
- STAT1 (signal transducer and activator of transcription 1)
- MSN (moesin)
- TOP2A (DNA topoisomerase II alpha)
- TPM4 (tropomyosin 4)
- SERPINE1 (serpin family E member 1)
- CENPF (centromere protein F)
- EEF1A1 (eukaryotic translation elongation factor 1 alpha 1)
- ARRDC3 (arrestin domain containing 3)
- ATP13A3 (ATPase 13A3)
- ZNF292 (zinc finger protein 292)
- ANLN (anillin, actin binding protein)
- DENND5A (DENN domain containing 5A)
- KIF4A (kinesin family member 4A)
- THBS1 (thrombospondin 1)
- TNIP1 (TNFAIP3 interacting protein 1)
- DUSP5 (dual specificity phosphatase 5)
- TXNRD1 (thioredoxin reductase 1)
- TPX2 (TPX2 microtubule nucleation factor)
- UGCG (UDP-glucose ceramide glucosyltransferase)
- DIAPH3 (diaphanous related formin 3)
- SDC4 (syndecan 4)
- CDCP1 (CUB domain containing protein 1)
- PTBP3 (polypyrimidine tract binding protein 3)
- TAPBP (TAP binding protein)
- EDIL3 (EGF like and discoidin domains 3)
- SOD2 (superoxide dismutase 2)
- KLF6 (KLF transcription factor 6)
- TMEM123 (transmembrane protein 123)
- SYAP1 (synapse associated protein 1)
- CKAP5 (cytoskeleton associated protein 5)
- SMAD3 (SMAD family member 3)
- YWHAZ (tyrosine 3-monooxygenase/tryptophan 5-monooxygenase activation protein zeta)
- CLIC4 (CLIC family member 4)
- POLR2A (RNA polymerase II subunit A)
- ASPM (assembly factor for spindle microtubules)
- NUP153 (nucleoporin 153)
- BCAR3 (BCAR3 adaptor protein, NSP family member)
- BCLAF1 (BCL2 associated transcription factor 1)
- KIF11 (kinesin family member 11)
- FLNA (filamin A)
- PARP14 (poly(ADP-ribose) polymerase family member 14)
- RB1CC1 (RB1 inducible coiled-coil 1)
- ACTN1 (actinin alpha 1)
- TRAF3IP2 (TRAF3 interacting protein 2)
- RUNX2 (RUNX family transcription factor 2)
- MX1 (MX dynamin like GTPase 1)
- NFKBIZ (NFKB inhibitor zeta)
- LDLR (low density lipoprotein receptor)
- YME1L1 (YME1 like 1 ATPase)
- TMEM41B (transmembrane protein 41B)
- OSMR (oncostatin M receptor)
- ARL5B (ARF like GTPase 5B)
- ICAM1 (intercellular adhesion molecule 1)
- TUBB (tubulin beta class I)
- GNAI3 (G protein subunit alpha i3)
- PLPP3 (phospholipid phosphatase 3)
- CREB5 (cAMP responsive element binding protein 5)
- ANXA5 (annexin A5)
- CALD1 (caldesmon 1)
- TXNIP (thioredoxin interacting protein)
- TTK (TTK protein kinase)
- ADAM17 (ADAM metallopeptidase domain 17)
- EEF2 (eukaryotic translation elongation factor 2)
- CDC42SE2 (CDC42 small effector 2)
- IL6ST (interleukin 6 cytokine family signal transducer)
- ARHGEF12 (Rho guanine nucleotide exchange factor 12)
- RASA2 (RAS p21 protein activator 2)
- NRIP1 (nuclear receptor interacting protein 1)
- NUCKS1 (nuclear casein kinase and cyclin dependent kinase substrate 1)
- EZR (ezrin)
- ADNP (activity dependent neuroprotector homeobox)
- PRKCSH (PRKCSH beta subunit of glucosidase II)
- ATP2B4 (ATPase plasma membrane Ca2+ transporting 4)
- STAT3 (signal transducer and activator of transcription 3)
- KLF7 (KLF transcription factor 7)
- NAV2 (neuron navigator 2)
- TGFB2 (transforming growth factor beta 2)
- ECT2 (epithelial cell transforming 2)
- FBXL5 (F-box and leucine rich repeat protein 5)
- AXL (AXL receptor tyrosine kinase)
- MED14 (mediator complex subunit 14)
- MARCHF6 (membrane associated ring-CH-type finger 6)
- KIF18A (kinesin family member 18A)
- ELOVL5 (ELOVL fatty acid elongase 5)
- UBA6 (ubiquitin like modifier activating enzyme 6)
- APP (amyloid beta precursor protein)
- ACTR2 (actin related protein 2)
- TSC22D2 (TSC22 domain family member 2)
- NFE2L2 (NFE2 like bZIP transcription factor 2)

Decreased expression (100):
VIM, KCNMA1, IQCJ-SCHIP1, FRMD4A, HLA-B, FTL, HMGA2, TMSB10, GLIS3, IGFBP3, GAPDH, HSP90B1, MAGI2, CDH13, HDAC9, RPS6, MT2A, DST, AGAP1, RPL23, B2M, INTS6, RPL37A, SPARC, RPS8,
HSPA5, RPS3, RPS12, IMMP2L, HLA-A, RPL9, GRIN2A, TRIO, LDHA, PDE10A, TPT1, SDK1, RAI14, RPLP1, RAB7A, FRMPD4, IER3, AKAP12, ZSWIM6, NAP1L1, TANC2, SQSTM1, RPS19, AFF3, RPL26,
RACK1, ZCCHC7, GBE1, DIAPH2, RPL5, NDRG1, RPL31, RPL12, EFNA5, RPL19, CANX, PTMA, RPL35A, MACF1, RPL36, ATXN1, HERC4, MARCKS, ASPH, PAPPA, IFITM3, COL5A1, BTG1, FBXL7, RND3,
UBE2E2, RPL11, EGFR, NHS, ADM, AKT3, PRELID2, RPS4X, SPDYA, RBMS3, SAMD3, RPS14, ACTG1, GOLGB1, P4HB, TBC1D22A, PLIN2, EIF1, PRKCA, PTPRK, PHF3, ATRX, ZMYND8, SLC38A1, RPL13A
